CPC004 VCAP 6H-terfenadine-10.0
Homo sapiens, Enrichr library LINCS L1000 Chem Pert

Set type: genes differentially expressed after treatment with a drug or compound
Resource: https://clue.io/

Up-regulated or higher (73):
- CIZ1 (CDKN1A interacting zinc finger protein 1)
- CDHR1 (cadherin related family member 1)
- CLCN7 (Cl-/H+ antiporter 7)
- CYP2A7 (cytochrome P450 family 2 subfamily A member 7)
- TENT4A (terminal nucleotidyltransferase 4A)
- TRIM13 (tripartite motif containing 13)
- NOTCH1 (notch receptor 1)
- GHR (growth hormone receptor)
- SIRT3 (sirtuin 3)
- MIA2 (MIA SH3 domain ER export factor 2)
- ZC3H7B (zinc finger CCCH-type containing 7B)
- FERMT2 (FERM domain containing kindlin 2)
- PTGER4 (prostaglandin E receptor 4)
- NAXD (NAD(P)HX dehydratase)
- CHRDL1 (chordin like 1)
- APOE (apolipoprotein E)
- FBXO9 (F-box protein 9)
- FBXL6 (F-box and leucine rich repeat protein 6)
- GMNN (geminin DNA replication inhibitor)
- CBLL1 (Cbl proto-oncogene like 1)
- DNAJC22 (DnaJ heat shock protein family (Hsp40) member C22)
- JUN (Jun proto-oncogene, AP-1 transcription factor subunit)
- ATP9A (ATPase phospholipid transporting 9A)
- ZPBP (zona pellucida binding protein)
- CACYBP (calcyclin binding protein)
- CCL25 (C-C motif chemokine ligand 25)
- RBM15B (RNA binding motif protein 15B)
- CLU (clusterin)
- CPS1-IT1 (CPS1 intronic transcript 1)
- ZNHIT1 (zinc finger HIT-type containing 1)
- RETREG2 (reticulophagy regulator family member 2)
- SPP1 (secreted phosphoprotein 1)
- GRID2 (glutamate ionotropic receptor delta type subunit 2)
- CDK2 (cyclin dependent kinase 2)
- CBFA2T2 (CBFA2/RUNX1 partner transcriptional co-repressor 2)
- ASRGL1 (asparaginase and isoaspartyl peptidase 1)
- EP400 (E1A binding protein p400)
- ADH5 (alcohol dehydrogenase 5 (class III), chi polypeptide)
- ERLIN1 (ER lipid raft associated 1)
- BATF (basic leucine zipper ATF-like transcription factor)
- CDC20 (cell division cycle 20)
- ZRSR2 (zinc finger CCCH-type, RNA binding motif and serine/arginine rich 2)
- ARHGAP28 (Rho GTPase activating protein 28)
- CDC14B (cell division cycle 14B)
- EZH1 (enhancer of zeste 1 polycomb repressive complex 2 subunit)
- CLCNKB (chloride voltage-gated channel Kb)
- CLEC4A (C-type lectin domain family 4 member A)
- HDGFL3 (HDGF like 3)
- DNAJC9 (DnaJ heat shock protein family (Hsp40) member C9)
- CLPX (caseinolytic mitochondrial matrix peptidase chaperone subunit X)
- ABL1 (ABL proto-oncogene 1, non-receptor tyrosine kinase)
- STX1A (syntaxin 1A)
- ETS2 (ETS proto-oncogene 2, transcription factor)
- CRK (CRK proto-oncogene, adaptor protein)
- DBP (D-box binding PAR bZIP transcription factor)
- CPNE1 (copine 1)
- CFAP45 (cilia and flagella associated protein 45)
- RPL39L (ribosomal protein L39 like)
- DLGAP1 (DLG associated protein 1)
- RRP8 (ribosomal RNA processing 8)
- DDB2 (damage specific DNA binding protein 2)
- C5 (complement C5)
- CHMP2B (charged multivesicular body protein 2B)
- GPR12 (G protein-coupled receptor 12)
- CA12 (carbonic anhydrase 12)
- CPS1 (carbamoyl-phosphate synthase 1)
- DSG2 (desmoglein 2)
- MNAT1 (MNAT1 component of CDK activating kinase)
- C6orf47 (chromosome 6 open reading frame 47)
- CLTA (clathrin light chain A)
- COL1A1 (collagen type I alpha 1 chain)
- MSH6 (mutS homolog 6)
- GNB5 (G protein subunit beta 5)

Down-regulated or lower (23):
PHC1, ZNF83, NRG1, NOX4, HOXB8, BMP3, BNC2, DDX31, CCDC81, CALM1, MYO10, SLF2, BTBD3, BAHCC1, IL16, CD86, WASHC3, GAS8-AS1, HFE, ANGPTL4, CHN2, ZNF821, KIF18B
